Organism: Homo sapiens
Source: Harmonizome dataset LINCS L1000 CMAP Signatures of Differentially Expressed Genes for Small Molecules
Set type: small molecule perturbation
Association: gene-small molecule associations by differential expression of gene following small molecule perturbation
Measurement: gene expression by L1000 assay

Increased expression (35):
ACSL1, AGAP1, ATF3, CA12, CA2, CBLB, CFLAR, DDX17, DNAJB2, EFNB2, EMX2, H1-2, HTRA1, KRT18, LOX, MEIS1, NFE2L2, NGRN, NOX4, NR2F2, NRIP1, NUPR1, P3H2, PEG10, PRC1,
RTN2, SERPINB2, SOD2, SPON1, SULF1, TFRC, TPD52L1, UGCG, VLDLR, VTCN1

Decreased expression (27):
- 1060P11.3
- ABAT (4-aminobutyrate aminotransferase)
- ADIRF (adipogenesis regulatory factor)
- BPHL (biphenyl hydrolase like)
- C6orf62 (chromosome 6 open reading frame 62)
- CPS1 (carbamoyl-phosphate synthase 1)
- CXCL12 (C-X-C motif chemokine ligand 12)
- DCLK1 (doublecortin like kinase 1)
- FERMT1 (FERM domain containing kindlin 1)
- FHL1 (four and a half LIM domains 1)
- HNRNPH1 (heterogeneous nuclear ribonucleoprotein H1)
- IFI6 (interferon alpha inducible protein 6)
- IGF2BP3 (insulin like growth factor 2 mRNA binding protein 3)
- IGL (immunoglobulin lambda locus)
- IL6R (interleukin 6 receptor)
- MEF2C (myocyte enhancer factor 2C)
- NETO2 (neuropilin and tolloid like 2)
- NQO2 (N-ribosyldihydronicotinamide:quinone dehydrogenase 2)
- NTRK2 (neurotrophic receptor tyrosine kinase 2)
- PAH (phenylalanine hydroxylase)
- RPS11 (ribosomal protein S11)
- SRPX (sushi repeat containing protein X-linked)
- TGFBR2 (transforming growth factor beta receptor 2)
- TNS3 (tensin 3)
- VDAC1 (voltage dependent anion channel 1)
- ZMYM2 (zinc finger MYM-type containing 2)
- ZNF589 (zinc finger protein 589)

Set: BRD-K42728290_NVP-BGJ398_HA1E_24_h_0.04_um
